Organism: Homo sapiens
Source: Harmonizome dataset LINCS L1000 CMAP Chemical Perturbation Consensus Signatures
Set type: small molecule perturbation
Association: gene-small molecule associations by differential expression of gene following small molecule perturbation
Measurement: gene expression by L1000 assay

Increased expression (1):
- NFATC4 (nuclear factor of activated T cells 4)

Decreased expression (3):
- PARP2 (poly(ADP-ribose) polymerase 2)
- PFKL (phosphofructokinase, liver type)
- DHRS7 (dehydrogenase/reductase 7)

Set: VE-822
